Gene list: BRD-K70923850
Species: Homo sapiens
Database: Harmonizome dataset LINCS L1000 CMAP Chemical Perturbation Consensus Signatures
Set type: small molecule perturbation
Association: gene-small molecule associations by differential expression of gene following small molecule perturbation
Measurement: gene expression by L1000 assay

Increased expression (388):
CD19, SHB, PAX5, GFOD1, AMBN, CD22, BFSP2, NEDD4L, TEX28, PXN, FSD1, RXRG, PTDSS1, FOXN1, CACNA2D2, PLPPR1, HPX, MARK4, DLX4, FRS3, CIAO3, ADRB1, SLC26A4, CNPY3, TSPAN8,
MYBPH, SH3GL1, AKAP6, PLA2G10, KCNJ1, CPN1, AMPD1, PIEZO2, TSN, LRTM1, CPN2, DHPS, SCNN1B, CD48, KCNA2, GPR35, AICDA, SIX3, FES, PHACTR1, PRDM12, HABP4, TNFSF11, CACNB4, AQP6,
NEUROD4, MYOT, CDK5RAP2, DENND1C, CRYM, MELTF, PROP1, LOC730101, GNAL, SOX9, STX10, TBXT, ACAT2, B4GALNT1, NCAPD2, S1PR4, DOK3, GCNT4, NMT2, RHBG, TAPT1, DDX3Y, TM9SF4, MED12, GABRA3,
MGMT, C8A, SYN3, ATP2B3, CYP1A1, KLHL41, TFAP2B, DCSTAMP, KAZALD1, POU2AF1, CR2, POPDC3, TAAR5, CHRNA4, CHERP, NUBP2, SMPX, RGS14, ENTREP2, CES1, UXT, ACHE, GOLM1, TNFSF14, LECT2,
MYH7, PIK3R5, TIE1, NPPA, LINC00588, DLX6, MYL11, KCNC1, CD74, CKM, CD9, S1PR5, PER3, RARA, TRAPPC6A, NAA80, PYCR1, NRGN, CACNG1, ST8SIA3, GRK4, MYH3, KCNJ12, NFE2L3, FGR,
EVI5, AKAP5, ITIH1, C8B, DCTN1, LSAMP, ULK4, CYP2D7, CHIA, RBMY2FP, POLR1E, EMILIN2, APOC2, ARHGAP6, ENO3, ONECUT2, CD79B, LRRC3, TPM3, TRHR, HEY1, APOBEC2, BFSP1, TKTL1, ELMO1,
MPST, CD226, ATXN8OS, MYOM1, TBC1D2, PCSK6, SUSD5, PHAF1, CYP2E1, KIR2DL1, HPN, IL4, NVL, RSPH6A, ACR, TNFRSF4, ABCA4, NR1I3, ESRRB, CYTL1, SIM2, ACTN2, MYH4, CASS4, CCL16,
DSCAM, SYNE3, HIPK2, RLN1, CDH16, BAIAP2, HAPLN2, H2AP, CSRP3, PLEKHF1, RPGRIP1, UXS1, TSSK1B, EN2, SLC16A3, HCFC1R1, MTSS1, PRMT8, MYBPC2, TDRD3, MAL, GPER1, CDC14B, TLL2, TNR,
ABCB11, HS3ST2, MYL2, CD40LG, CATSPERG, PPP1R26, GNMT, GNG13, GFRA1, TP73, ALDOC, ERAP1, COLEC12, MEOX2, PTPRCAP, ENTPD6, POU6F2, MUC5B, CACNA1S, KIR3DL3, CCL24, OCA2, LTA, XKR8, C1orf105,
BMP10, C4BPA, FAM168B, LRP3, TTPA, KCNC4, FOXD3, ITGAX, NENF, FOXI1, RGS20, PYGB, LILRB3, TMED1, CTNNBL1, SPP2, FHL3, TCL1A, ARHGEF28, FZD9, MGAT5, VPREB3, RCVRN, IL16, RGS9,
ACAP1, KRTAP2-4, CHRM4, FRMPD1, TBL2, NECTIN2, FOXP3, C8G, CLSPN, FXYD1, ADH1A, CABP2, MBTPS1, AKAP12, HLA-DPA1, ASMTL, SEMA4F, TSPAN32, TBCA, CAV3, ILF3, ITIH4, KANSL3, CLTCL1, CD79A,
ATP2A1, CTNNA3, OXT, KIR3DL1, SERPINC1, FOXRED2, KCNQ4, MYH15, MFNG, MYCNOS, ONECUT1, PRR14, CD302, TNNT3, GADD45G, HOXB13, STEAP1B, GAS8-AS1, IL27RA, CCDC134, HSPB3, FRMD4A, SLC12A8, HSDL2, SIRT2,
ZNF395, DTX2, HGFAC, CLMN, HSD17B4, CD27, CNTN2, TPSAB1, ABO, SMAD5-AS1, CYP27A1, FXYD7, HTATSF1, F12, RYR1, ANGPTL3, TNNI3K, PFKFB4, C5AR2, SLC10A1, SOCS2, LRIT1, RPL3L, DIRAS3, P2RX6,
BPIFA1, FOXN3-AS2, TPSG1, ZNF79, CYP3A43, IL36A, CSF3R, UGGT1, TMEM161A, TPSD1, ARHGDIG, HLA-DRB1, CLSTN2, TRPM6, NOX1, FAM171A1, DPY19L1, KNG1, ACTL6B, ZNRF4, GABRB2, SEMA7A, RABEPK, CD52, CA5A,
WDR62, SYNPO2L, SERPINA4, MAP4K1, FOXD2, KRT15, PYGM, THBS4, ACTN3, SCN8A, MSMB, MYBPC1, POU3F4, ATP2B2, POU2F3, NCF4, FGF22, GNE, GPR75, DRICH1, RPL14, DUSP13B, MAP3K10, EIF1AY, PGGHG,
KLK11, AMOT, AGXT, NCR1, ARHGAP28, SEC14L2, MUC4, CLTA, TECTA, ATXN3L, FGF6, TESK1, ADAMTS12

Decreased expression (266):
TSPYL4, MAPK9, RAB21, UBE2J1, TSPYL1, TMEM47, CHGB, CFLAR, RNF14, KHDC4, DSE, MDFIC, ZZZ3, ARID4B, SEC61G, PELO, CYP11B1, UTP3, HAND2-AS1, TFAP2C, PNISR, TFB2M, EDEM3, NME7, SLC25A37,
ZNF135, OSTM1, TOGARAM1, TRIM27, UBE3B, GNPDA1, UNC45A, SYNCRIP, CDC42SE1, HEATR3, DOK5, HILPDA, RBKS, CD2AP, KCNN2, ENPEP, ASF1A, ZKSCAN5, CNOT8, MINDY2, PLCH1, DNAJC15, CAND1, PFKFB2, ISG20L2,
MIS12, ATAD2B, SLC25A36, EPS15, RRM2, DDIT3, NUCB2, DYNC2H1, PCNP, SEMA6A, HPGD, SFT2D2, AHI1, CROCCP2, ACE2, DOP1A, PAWR, ADA, PPP1R12A, CITED2, DIDO1, SLC25A5, GDPD2, NDUFB4, WHR1,
ATR, AMD1, ZFC3H1, TTC19, HEPH, DUSP12, SNX3, NAA40, PSME3IP1, PAXBP1, APOBEC1, SERPINI2, POLR3C, REV3L, HCCS, MGST3, ZNF354A, CACYBP, LDAH, CEP83, DDO, CCSER2, TSC22D2, TMEM63A, INPP4A,
ADSS2, ZNF232, SLC30A1, BTAF1, FUBP1, CYP21A2, EOLA2, VANGL1, PTGER4, GPRASP1, IBTK, MFAP3, EOLA1, MFGE8, SERINC1, RAB3GAP2, WAPL, PCMT1, RAP1GAP2, ARGLU1, FABP6, HIF1A, TRIM52, ZBTB24, STX2,
CSNK1A1, RAB32, ASTN1, EML4, YOD1, CERK, GOLPH3L, GPATCH2, ABHD18, TFDP2, TPBG, FBXL4, DR1, QPCT, SLC33A1, KPNA4, ARPC1A, UFL1, FH, OSBPL11, INPP5A, RASA4, PLIN4, DDX5, CD164,
CDH2, VSIG10, MRS2, RBM34, TRIM58, PSMD9, NFE2L2, TRAF6, GJA1, CEP350, ATG3, PANK3, B4GALT4, CCNC, RO60, TBL1XR1, OAS1, RHD, TMX1, SCAMP1, GABRB3, P2RY14, GCH1, AMIGO2, ZNF292,
MAN2A1, ITFG1, VEZF1, YWHAH, GOLGA4, NIT2, KPNA1, IQCB1, MS4A6A, TSPO2, RER1, RBM12B, EIF2S1, ASPN, PAPPA, UIMC1, CXCL12, CACNB2, PIK3CG, RPLP1, PEX13, NUP62CL, ALCAM, RSAD2, POU5F1B,
DCK, INAVA, HSD3B2, PHACTR2, SCAND2P, NFYB, EMC8, ACP1, USP33, RFC5, DNAJC24, VPS13C, MYO1E, BEX4, ACADM, JTB, SMG1, ANAPC13, UBE2H, CCNB2, NEAT1, DHX40, RPS24, ZNF419, ABHD5,
OGT, RORB, DNAJC6, MGAT2, SFXN3, TUFT1, PSME4, CD200, SIAH1, BTF3P11, LEMD3, B3GALNT1, GUK1, FAIM, RUBCNL, SRP9, LINC00339, SIKE1, TAF7, ADCY6, PAPOLA, GNL3L, SIAH2, MFAP5, GDE1,
ARPC3, YEATS4, ZNF124, CLIC4, MXI1, CD46, MRPL20, WSB2, MT1F, QPRT, SENP6, LMOD1, ZNF165, WDCP, HELLS, FLAD1
